Organism: Mus musculus
Source: Enrichr library HDSigDB Mouse 2021
Set type: gene signatures collected for Huntington's disease research
Resource: https://www.hdinhd.org/

Genes (609):
Abcc4, Abhd3, Abi3bp, Ablim2, Acap2, Acot11, Acsl3, Acta2, Actr1a, Acy3, Adam19, Adarb1, Adgrl4, Aebp1, Ago3, Ahcyl1, Ak1, Akap13, Akr1a1, Aldh1a2, Aldoa, Alx4, Amer3, Amt, Ankrd13c,
Anks1b, Anpep, Antxr2, Anxa1, Ap2m1, Apln, Apod, Arhgap31, Arhgap5, Ark2c, Arpp21, Arrb1, Arrdc3, Arsb, Asb4, Aspa, Asrgl1, Atp10a, Atp6v0a2, Atp6v1g2, Azin2, B3galt5, Baiap2, Banp, Barx2,
Bche, Bcl7b, Bclaf3, Bdh1, Bgn, Bid, Bmerb1, Bmp5, Bmp6, Bmx, C1qtnf1, C2, C2cd5, Cables1, Cabp7, Camk2n1, Ccdc141, Ccn4, Ccnt2, Ccp110, Ccs, Cd151, Cd74, Cdh1, Cdh10,
Cdh18, Cdh19, Cdhr4, Cdkn1a, Cdyl2, Celf2, Cend1, Cep83, Cers6, Cfap69, Cfap74, Cfhr4, Chdh, Chst11, Chst2, Ciart, Cldn11, Clic5, Clmn, Clmp, Coch, Col1a2, Col20a1, Col3a1, Col4a1,
Col4a2, Col9a2, Colec12, Cops7a, Coq10a, Cp, Cped1, Cpm, Crabp2, Crot, Csdc2, Csrnp2, Ctsl, Cuedc2, Cwc27, Cyp1b1, Cyp4x1, Daam1, Daam2, Dact2, Dapk1, Dctn2, Dctn6, Ddah1, Ddhd1,
Ddi2, Desi1, Dgat2l6, Dio2, Dmkn, Dmpk, Dnah10, Dnah11, Dnajc1, Dock10, Dpy19l3, Drc1, Dtna, Dusp11, Dusp16, Dusp19, Dyrk3, E2f2, Ednrb, Efemp1, Efhd1, Elapor1, Elovl1, Eml5, Emp3,
Enpp6, Epha10, Ephx2, Epn2, Eps8, Erbin, Ercc3, Eri2, Ermn, Etnppl, Extl2, Fa2h, Fabp3, Fads1, Fam107a, Fam120a, Fam171a1, Fam180a, Fam184a, Fam193b, Far1, Fat3, Fat4, Fbln2, Fbn1,
Fbxo16, Fbxo6, Fermt2, Fgd6, Fgf10, Fgfbp1, Fgfr3, Fgl2, Fip1l1, Fkbp1b, Fkbp5, Flnc, Flot1, Flot2, Flywch1, Fmnl2, Fmod, Fnbp1, Fndc3b, Foxc2, Frmd7, Fubp1, Fxyd6, Gabarapl1, Galnt11,
Galnt7, Garem1, Gatm, Gbp2b, Gcnt1, Gdpd5, Gfod1, Gja1, Gjb2, Gjc3, Gldc, Glul, Gng11, Gng3, Gpam, Gpd1l, Gpm6b, Gpr153, Gpr17, Gpr83, Gprc5b, Gpt, Greb1l, Grin2c, Grm3,
Grm4, Gstm7, Gstt1, Gypc, Hapln2, Heatr1, Heatr6, Hif3a, Hip1, Hipk4, Homer2, Hpn, Htr5a, Htra1, Htt, Hunk, Ifitm2, Igfbpl1, Igsf11, Il33, Inafm2, Inf2, Inpp5a, Inpp5j, Ireb2,
Iscu, Islr, Itga9, Itih2, Itih3, Itpk1, Ivns1abp, Jcad, Kcnc4, Kcnj10, Kcnj3, Kcnk13, Kcnn2, Kctd1, Kif13b, Kif18a, Klc1, Klhdc7a, Klhl29, Klhl3, Kmt5c, Lama4, Lepr, Lgr5, Lgr6,
Lims2, Lingo3, Lix1, Lonrf3, Lox, Lrch3, Lrfn5, Lrp8, Lrrc4c, Lrsam1, Luc7l, Lum, Luzp2, Lztfl1, Lzts3, Mal, Map1lc3a, Map2, Map3k21, Map4k5, Map7, Mapk4, Marchf1, Mb21d2, Mbp,
Mcf2l, Mdn1, Mef2c, Megf10, Megf11, Mertk, Met, Mettl17, Mfap3l, Mfap4, Mfge8, Mfn1, Mfsd2a, Mgp, Mgrn1, Mir22hg, Mki67, Mlip, Mlph, Mobp, Mpzl2, Mrc1, Mrc2, Mrgprf, Mrnip,
Msi2, mt-Nd2, Mtmr7, Myh11, Myl9, Myo6, Myo9b, Myoc, Ndrg1, Ndrg2, Ndufaf4, Nectin1, Nedd4l, Nek1, Nhsl2, Nicn1, Ninl, Nipsnap1, Nktr, Nostrin, Nptx2, Ntrk2, Ntsr1, Nudcd3, Nudt4,
Nwd1, Ogn, Olfm2, Olfml2a, Omd, Omp, Optn, Orc4, Osr1, P3h3, Pacsin2, Paqr8, Parm1, Paxbp1, Pcyox1, Pde1a, Pde8a, Pde9a, Pdk2, Pdp1, Phka1, Phlpp1, Phyhip, Picalm, Pik3c2b,
Pim1, Pink1, Pitpnc1, Pitpnm2, Pkd2l1, Pla2g7, Plcd4, Plekha2, Plekhg1, Plekhg4, Plk5, Plp1, Plpp3, Poc1a, Polr2a, Polr2f, Ppig, Ppp1r16b, Ppp2r1a, Ppp4r4, Ppp5c, Prdm8, Prg4, Prkacb, Prpf38b,
Prr16, Prr18, Prr5, Prss23, Prune2, Psmc2, Psmc3, Psme2, Ptcd3, Ptch1, Ptgdr, Ptgds, Ptgfr, Ptprk, Ptprn2, Ptprz1, Pxdn, Qdpr, Rab11b, Rab33a, Rab3a, Rab4b, Ralgps2, Rasd1, Rasgrp3,
Rasl10b, Rb1, Rbm3, Rfx4, Rgs20, Rhog, Rilpl1, Rin1, Rin2, Rnasek, Rnd1, Rnf20, Rnf220, Rnf26, Rpe65, Rpusd1, Rtl8a, Ryr1, S100a10, S1pr1, Sack1d, Sae1, Sash1, Sccpdh, Scfd2,
Scg5, Scgn, Schip1, Scrt2, Sdr39u1, Selenoo, Selenop, Sema3a, Sema4a, Sema5b, Sema6d, Senp8, Serpind1, Serpinf1, Serping1, Sfxn5, Sh2d3c, Sh2d5, Shisa3, Shisa7, Sipa1l1, Slain1, Slc12a7, Slc13a3, Slc13a4,
Slc1a2, Slc1a3, Slc22a2, Slc22a6, Slc22a8, Slc25a12, Slc25a37, Slc25a38, Slc26a7, Slc39a2, Slc45a3, Slc47a1, Slc4a11, Slc4a4, Slc5a5, Slc6a11, Slc6a12, Slc6a13, Slc6a15, Slf2, Slfn5, Slitrk1, Smad5, Smim26, Smim3,
Smyd2, Smyd4, Snap47, Snd1, Sned1, Snrnp48, Sord, Sp8, Sp9, Spata2, Spp1, Spred1, Spryd3, Srek1, Srrm1, Srsf10, Srsf7, Ssh2, Ssx2ip, St18, St3gal4, St8sia2, Stard8, Stk38, Stmn2,
Stx12, Syne4, Tacc2, Taf4, Tagln, Tamalin, Tanc1, Tap1, Tasl, Tbc1d4, Tbl1xr1, Tbrg1, Tbx15, Tbx3, Tceal3, Tead1, Tesc, Tgfa, Tgfbr3, Thbs1, Thbs2, Thy1, Tial1, Timp4, Tm4sf1,
Tmc4, Tmed9, Tmem229a, Tmem59l, Tmem86b, Tmod1, Tmprss5, Tmsb10, Tmub2, Tnpo1, Tomm34, Tpi1, Tpm2, Traip, Trank1, Trappc9, Trbc1, Trim2, Trim32, Trim59, Trim9, Tspan2, Ttll3, Ttyh1, Tusc3,
Txlng, Txndc5, Uaca, Ubb, Ube2e2, Ubr5, Unc5b, Vcan, Vcl, Vhl, Vim, Vipr2, Vps4a, Wbp2, Wdr83os, Wfikkn2, Wipf3, Wls, Wnk1, Wwc1, Wwp2, Ykt6, Zbtb16, Zbtb17, Zc3h6,
Zcchc7, Zdhhc20, Zhx2, Zhx3, Zic3, Zmiz1, Zmym6, Zmynd8, Zwint

Gene set: Differentially Expressed Genes In Cortex Of 10 Mon HD Q140 Mice Vs Q20 GSE78272
Study: GSE78272
